# YY1

Organism: Homo sapiens
Source: Harmonizome dataset CM4AI KOLF21J CRISPRi Gene Perturbation Atlas
Set type: gene perturbation
Association: gene-gene perturbation associations by differential expression of gene A following perturbation of gene B
Measurement: gene expression by RNA-seq

YY1 transcription factor. YY1 is a ubiquitously distributed transcription factor belonging to the GLI-Kruppel class of zinc finger proteins. The protein is involved in repressing and activating a diverse number of promoters. YY1 may direct histone deacetylases and histone acetyltransferases to a promoter in order to activate or repress the promoter, thus implicating histone modification in the function of YY1. [provided by RefSeq, Jul 2008] (NCBI Entrez Gene Database, 7528)

Increased expression (221):
MS4A5, DEFB105A, ABCA4, OR10AG1, PGA5, SAA4, UTS2, PGLYRP2, TRPC5OS, B3GNT6, NAA11, MUC22, HBZ, LRRIQ4, TSPO2, CD68, LOC102724877, ERAP2, BTBD16, TAS2R43, ANGPTL3, IL37, CNTN6, PCDHGC3, OR14A2,
ZNF648, LPA, NLRP4, MROH2A, SLC28A3, LRRC72, PRG2, ABRA, GPT, BARX2, TMEM217, CX3CL1, SLC26A1, ZNF503, SCRT1, NKAPL, PSAPL1, CSRP3, ESM1, COL20A1, HLX, TPBGL, SLC22A10, CLDN9, CPNE6,
PVRIG, DMBX1, GDF10, HES5, OR2AJ1, TRPV5, NRROS, SBSN, GPR21, TNFSF10, NR0B1, OLIG3, WT1, S100G, EXOC3L4, TCF23, TM4SF20, SPDYC, SSTR1, IL12RB1, ST18, DMRTB1, KLK3, KLK5, DHH,
MUC13, PNLIPRP3, CRHR1, C22orf42, C11orf16, WFDC9, WFDC5, KLF2, CTAGE9, AQP8, RESP18, MUC7, KCNV1, ZAR1, H2BK1, ZNF593OS, CFAP107, SERPINB2, GOLGA6L22, SLC7A13, IDI2, OR10H1, LYZ, CDH17, GSTA2,
TPPP3, ITGB2, IL9R, LRTM2, CCDC166, SPATA25, FOSB, ADRB3, PRSS55, DMTN, TRIM29, RGR, ERP27, TTR, CHRM1, UGT2B7, MLC1, GCM2, ANKRD2, SMYD1, STMN4, RD3, APOBEC3A, LRRC43, C20orf202,
MBOAT4, HP, ABCC12, APLNR, HRH4, PCDHGB2, LYL1, FANCE, CD7, MT2A, GALNT10, NUDT5, SPAG7, GLI4, APC2, ZNF414, ISCA2, ZNF84, LINGO3, C4orf50, TSC1, IRX3, NCAM2, PRKCE, PCDHGA12,
SLC5A2, PYDC1, TMEM106B, CFAP210, ST3GAL6, CHST7, TMEM234, HNRNPA3, RBM18, SNCAIP, CLTB, MAP7D2, NCAPD3, SPMIP9, FPR1, OR2AT4, LHX4, H2AC8, ADAM29, GATA4, GOLM1, AKAP7, FMNL3, IGF2BP1, PAQR6,
C22orf15, LRRC26, LUZP1, NOD1, THUMPD1, EPS15, MAP3K14, NEU3, NUDT9, ASMT, GARNL3, DDX4, SNTG1, RNF114, COX20, MAP1B, MPND, DPY30, ACSS3, ATP2A3, GAK, COMMD3, ZNF816, TRMT10C, SMARCE1,
ST3GAL1, ZNF740, GALR1, HHIP, UQCC1, CXCL12, NUDT19, TNRC18, ZNF264, SYVN1, MBOAT7, SLC17A5, ACOXL, HSD11B2, VMA12, ZBTB11, COLGALT2, TMEM245, ATRNL1, ANO8, AFTPH

Decreased expression (130):
RDH16, SCGB3A1, SLC46A2, SMIM22, SLC5A7, CHADL, PLVAP, KLHL6, S100A14, OR2A5, UGT1A8, SLC30A4, IRX4, NRGN, ICAM2, CAMK1G, KCNIP3, CDCP2, ADAD2, GPR26, HRG, PTPRH, PDE1B, PRDM7, LY6G6D,
CFAP206, GOLGA6L7, ELFN2, GBX2, ZC3H11C, SYT5, GPR35, MESP1, RTL5, ABCA8, STX11, DRD3, SCN4B, ARHGDIB, CXCL13, TEX29, BAG1, MYH3, VPS35L, RPL30, BEND5, SSUH2, SLITRK4, PURA, CAPN6,
HSPB8, LINC02798, VTCN1, COL9A2, SPAG4, SCAF1, RASIP1, ARFIP2, SYT17, TBC1D7-LOC100130357, TMCO6, SNAPC4, ZNF23, ZSWIM5, SNRNP27, CTSD, PI4KA, DNAJC13, VIPR1, PEX11B, OTULINL, IGSF3, MAP2K1, ZNF92, PPM1F,
SDR42E2, TNN, CNKSR3, EPHB4, MAN2B2, MAK, DDX5, HSBP1L1, CHCT1, GTSF1, PRDM1, SPMIP3, PTPN22, SENP3, TNFAIP3, CIROZ, BEAN1, MEIOB, ARL6IP5, FDXACB1, ZNG1E, FBXW7, SFRP2, ARL2BP, SCRN1,
HSPBAP1, ANKS1B, GDF5, PSMD6, SLC35A3, CHD6, B4GALT6, DUSP19, STX1B, MARK4, XPC, RIC3, CNIH1, SMU1, CIB1, TRAPPC1, SH3D19, PPP1CA, ANKRD44, FRMD4A, SLC22A31, SH3YL1, PTPRA, IL20RB, MCOLN3,
RMI2, LARP4B, ZNF808, ZNF266, SEPTIN10
